Organism: Homo sapiens
Source: Enrichr library LINCS L1000 Chem Pert
Set type: genes differentially expressed after treatment with a drug or compound
Resource: https://clue.io/

Up-regulated or higher (90):
ARID5A, H2BC8, HAX1, DNAJC6, HNF4G, CNTN1, JUN, STIMATE, ARHGEF16, FSCN1, PPP1R14B, POLG2, ALOX15, STX1A, AKAP8L, COL8A2, CDHR1, RRP8, MELK, THRA, MVB12B, DPF2, ASRGL1, HBB, NOP16,
UBE3B, ERLIN1, CHRNA9, GRID2, ITGB5, ADAM10, HSP90B1, CYP2J2, CBLL1, CENPC, AURKA, KLHL21, ASB4, PHGDH, STXBP2, EZH1, HSPH1, CFH, DNAH9, CCHCR1, AKAP13, CYLD, CCL25, ADCYAP1, ENSA,
GNRHR, AMACR, PTMA, CD40, RBM15B, C2CD5, HFE, PPARG, CROCC, COQ8A, AKAP9, KCNMA1, NOTCH1, ZNF586, MYLK, CAT, ATP1B2, BSPRY, HEY1, FBXO9, EPOR, PRKAG2, HNRNPH2, PTK2B, EML3,
CIB2, PKP3, NREP, C5, CHAF1B, PTGDR, ZNF329, UCP3, OGFRL1, BAP1, DICER1, ATG4B, MAIP1, TMEM258, ATP11B

Down-regulated or lower (28):
CASP3 ART3 DTNB GPR161 TRAPPC6A LINC01565 ATP2C1 GNA11 GALK2 CHMP6 KLK13 H2AC6 ARHGAP35 EED PSMG1 DKK3 IKBKE NR3C1 COX5B IPO7 APOA1 COPB2 PRMT8 CD3E KRT85
NR3C2 ERG28 BAHCC1

Gene set: CPC001 VCAP 6H-geldanamycin-10.0
